GSE115542 5 V 1 DIGOXIN HUMAN (part 2 of 2)
Homo sapiens, Enrichr library RummaGEO DrugPerturbations 2025

Study: GSE115542
Set type: genes differentially expressed after treatment with a drug or compound
Resource: https://rummageo.com/

Down-regulated or lower, continued:
ROGDI, SNAPC3, AKR7A2, ZEB2, EEF1A1, NONO, MRPS11, USP6NL, PNPO, MPRIP, RHBDL3, DEAF1, ACLY, HPRT1, PUM3, BCL11A, RNFT2, ARFIP2, SLC37A3, PRPF6, NNAT, DENR, CHD3, QSER1, ZFP62,
KIF21B, ILF2, KCNB2, CMPK1, CNPY1, LRIG3, SEPTIN9, DAG1, TRUB2, AFG3L2, PHF14, KCNC2, ZNF48, ZMIZ1, CHRM3, BMP7, EFNB1, TSR3, ZRANB2, PRUNE1, DCAF7, GABRA1, LANCL1, MED24, RERE,
EEF2, TMEM179B, COA7, BRD3, PIGO, FOXA1, PLXNA1, SCD, CHFR, SDC2, BEX3, SMARCE1, CNDP2, PDE4B, GTF3C2, PRRC2B, STXBP1, ARHGEF3, AGK, RBBP4, SRP9, NT5DC3, PRDX2, MRPL12, BCAT1,
ZNF260, CAMK4, FMNL3, MTARC1, LHX4, SERPING1, ENC1, EPHA8, CBX2, CDKN2C, HUNK, ZNF28, THSD7A, FREM2, SLC19A1, ARPC1A, CBX5, GRIK1, FGD6, CPE, SOX6, CIPC, ANK2, CYB5R3, PRKD3,
TMEM132A, SMOC1, PLCG1, CELF3, ENTPD1, PARP4, CDK5RAP3, PSMD1, CDH18, ZFP90, CNTFR, LPIN2, TMPO, RIC8A, SIM1, SESN3, PA2G4, KCNA1, SND1, FOXQ1, KDM4A, CHAMP1, CDC45, SLC27A4, RORA,
BEX4, ZNF883, POLR2B, PGAM2, PCBP2, GNG2, BPHL, SNAI2, SMARCA4, ARFGAP2, ERCC1, SAYSD1, HPDL, ZBTB24, ZNF195, MMACHC, SNRNP200, SNRPA, RPS4X, STX1B, SEPTIN3, CIZ1, ALDH1B1, TLCD5, TCF7L2,
CSRP2, PAFAH1B2, MACF1, PTOV1, ULK3, CYBC1, STX6, PRKACB, COQ8A, EIF4B, NCBP1, HNRNPA0, ARHGEF9, CPSF4, ALG10B, B4GALNT1, SLC5A3, SAMD14, NRSN2, RPL3, NEUROD1, PPP6R2, CCHCR1, VPS35L, GLYATL1,
LZTS1, GNE, RTCB, BZW2, ZNF737, BRF1, SLC25A46, RNF34, PCIF1, SRSF8, H3-3B, TPI1, DCAF16, DENND2C, HES6, DPYSL3, ARRB1, RPL7A, FGR, GTF3C6, COG2, GORASP2, CCDC50, EPM2AIP1, RRM1,
CENPI, TIAM1, POMGNT1, EPN2, DTD1, PGRMC1, SYT12, OTX2, UBE2D4, FOXN4, TSPEAR, BEX2, KLHL12, DCHS1, MTG1, CAMKV, PRAME, VPS25, SMC1A, VASH1, STAT2, XPO5, SLC35F3, KMO, PCCB,
XPC, CDC5L, S100PBP, ARK2C, PPP5C, IMPACT, MAP1B, POGK, TTYH2, DDAH2, INSM1, ADAMDEC1, AGO1, ISLR2, PHYHIPL, XYLB, ADGRA3, SLC39A6, NIPSNAP1, BNIP3, ZHX3, ZNF589, CCDC171, CADM4, POLR3D,
TMX4, ZNF517, SEC63, PPP1R26, TRIB2, SLC6A3, DHFR, ZNF33B, AGPS, F2R, STMN1, JPT2, UBTD2, HSDL1, SH3GL2, CHD7, PRAF2, CIAPIN1, ARL4C, PDE10A, POLR1E, FDFT1, CTPS1, RTN4, RFWD3,
FBL, HEATR1, ZSCAN2, JCAD, PCNX4, CCT4, RELL1, ADSS2, KIAA1586, FTO, GABRG2, RPS24, PITRM1, CADM3, NAE1, ELMOD2, FANCA, PCDHB16, UBE2D1, RBM14-RBM4, NOL6, ZNF765, ABCC8, FAAP100, PHLDB1,
GTF2H3, ADAMTS18, MLH3, ANTXR2, CALD1, RAD51AP2, HILPDA, AARS1, DENND4B, BCLAF1, FKBP5, FZD1, PBLD, GTF3C1, NFIX, CHML, POLE, FGFBP3, DUSP5, MEGF6, ENO1, CDK5R1, DHRS7, TRMT9B, ISM1,
OGFOD3, WASHC3, TNFAIP1, PRMT5, SH3GLB2, SLC9B2, TLCD3B, PDCD2, ARVCF, EXPH5, RUVBL2, NLRP11, THAP7, CD24, NCAN, MAGED2, BASP1, RUVBL1, HSD11B2, RAMP2, SCGB1D1, DDX3X, LRP8, DNAJB5, PCLAF,
SHF, THOC5, ZNF672, INSM2, ZNF608, KALRN, USP22, PTGES3, TSPAN11, OGDH, NELL2, PFKM, ATP2B1, FASTK, HIPK2, PANK3, VIM, ADAM22, RHOT2, PHF6, GLIPR2, SPATA20, SUSD6, PI4KA, PAICS,
COPE, SART1, TMEM33, ERBB4, MAP4K4, JRK, NAP1L4, PLPPR3, TGFBI, SOAT2, NKAIN3, HAPSTR1, ACAA2, SELENON, CCDC136, RTL10, EPHA7, AP3B2, ELOVL5, ELAVL3, SLC37A4, ZNF219, HNRNPUL2, DCTN1, GPRIN1,
PTP4A3, ARSG, SLC5A6, RAB33B, U2AF1, IVNS1ABP, PSME3IP1, HLCS, PRDX1, MPZ, RPGRIP1, POLD1, GPRASP2, DNAAF3, ZNF772, BTRC, RIOX2, TRAP1, RFC3, PAPPA2, CIRBP, RPL4, TKFC, IRGQ, VTI1A,
AP2B1, TRO, FBXO46, RBPJ, FAM107B, MRPS14, CLSTN2, KYAT3, GDF11, AMOTL1, ANKRD44, ARB2A, ACTG1, STRADA, COPA, MAT2B, MRAS, SIRAL2, ASS1, MED12, TUBGCP2, NPRL3, TUB, PLXNA3, FLNA,
QTMAN, MCF2L, GLIPR1L1, TBC1D30, SRRM4, EID1, CPSF1, FAM117B, AK2, GTF2A1, LDB2, SKIC3, MAMDC2, EIF1AX, CDK6, VPS52, LPCAT1, UCHL5, PIGM, TMEM8B, NHLH1, ZNF793, ZNF362, NDUFAF3, PPP1R21,
CSNK1E, ADAMTS16, SPOCK2, OFD1, NASP, USP11, LARS1, DPYSL2, GRIPAP1, UCHL1, NFYA, MCM7, IGDCC4, DCTD, PAG1, ZKSCAN1, FMNL2, WSCD2, HP1BP3, NARS1, CLNS1A, SLC35E2B, RAP2B, KCTD20, MAB21L1,
EDIL3, MFAP4, DNAJC14, HGSNAT, CALCOCO1, RPUSD3, KIAA1549L, MAPK7, ADARB2, PACS2, PKM, RHOU, CCDC14, SPNS1, KIAA1549, C6orf89, CASP2, COX15, KATNB1, CYP7B1, ELP3, BORCS5, ARMC1, MEST, RRP1B,
ZNF514, ZNF84, SLC25A5, HAGHL, SH3BP2, SORD, CCT7, PPM1F, HNRNPDL, SCRN2, MATCAP1, MGAT5, YWHAQ, PCDH17, MTHFD1, PAQR4, TCAF1, EZR, NUDT4, PRR3, SYN2, LDLR, RBBP5, ST3GAL1, GCN1,
RBM8A, TRIM9, ADCYAP1R1, TMEM179, IRAK1BP1, HSPA12A, ZNF691, SETMAR, SSBP4, FSTL4, RABGGTA, IGFBPL1, NUDT15, BTBD17, ATCAY, SHMT2, CYREN, APEH, ZIC4, COTL1, BOK, PCBD2, HNRNPAB, MRPS16, ARHGEF2,
KCNQ2, APEX1, BOP1, NSG2, SHROOM2, CSE1L, ARLN, TMEM209, PTTG1IP, ACOD1, R3HDM2, PABPC1, RPL36A, TMEM207, ZNF32, TAF15, VPS41, PHF20, HNRNPU, CEP250, LCMT2, ARL10, PCBP4, CHGB, KLHDC3,
PLXNA2, MARCHF6, PTPRZ1, MDC1, HIRIP3, POLR1A, RASSF4, HMGB3, NPM1, B3GALNT2, CANX, C18orf54, RRAGA, PLXNB1, SMARCC2, OSBPL1A, BRME1, IFIT5, CCNB2, GATD3, ZBTB18, UBL7, GLUL, KCNA6, SPTBN1,
HNRNPA3, NDRG2, ZBTB33, RPL17-C18orf32, DELE1, RAI1, ZNF606, MSI1, KCNA5, KIF3A, WDR81, GRIN3A, SV2B, PRTG, LZTR1, ASXL3, PRIM1, CNTNAP2, GLG1, SPTBN2, NOP53, MYT1L, EIF4A1, TANC2, BBS2,
NOPCHAP1, NCOA5, TKT, AKT3, LRRN1, KDM2B, MCM6, NCBP2, CREB3L4, RTN1, MAML3, ST6GALNAC5, LNPK, REC8, MAML2, TSPAN14, ZNF480, ZNF385D, PGLS, ELAVL2, KIF1B, ZFP14, GPAT4, ACTL6B, ACTR1A,
TCEAL4, ASAP2, PCYOX1L, SMOX, ZNF160, LIMK1, RUSF1, NREP, SUMF2, SMC3, SEPTIN11, RAB3C, LRRIQ3, C9orf78, COPS6, NEUROG2, ZNF521, AP1M1, PGAP4, TTC13, FOXRED2, PHC2, GPS1, NETO2, NNT,
NHSL1, NAPB, PPM1L, HEXD, PLPPR4, CEP131, INTS1, KHDRBS1, FYTTD1, SEPSECS, CXXC5, HMSD, PRTFDC1, MUTYH, MTUS1, HNRNPUL1, PTPN14, GRAMD4, KLHL42, DHX40, COQ8B, RAD51C, LRRC55, DCC, BMERB1,
SNCAIP, DCTN4, DIP2B, ADGRB3, ST6GAL1, PELO, TADA3, MSTO1, ATP1A3, NUAK1, SELENOH, MOB3A, MPG, SLC25A3, GPR12, G6PC3, NDUFS1, TP53I11, IPO9, ASF1B, ZNF25, TLN2, RRM2, TMEM120B, PPIL2,
TMEM132B, FGD4, SS18, ADAR, PHKB, FNBP1L, CADPS, MAP3K11, YIPF6, NPTXR, TIFA, SLC35B2, HECW2, CEMIP2, SPECC1, PROX1, FARSA, SEMA3A, ADD2, ASIC1, SLC12A2, ANP32E, KCNJ2, ZNF687, ARHGEF40,
RCC1, MBLAC2, CENPF, SEZ6, KIFBP, HDGFL3, MLLT11, TSPYL5, KDM4B, KANK1, UBE4A, DCTN5, TMEM129, SRI, ARHGEF19, PTGFRN, CTTN, COG4, ZBTB45, STIL, IER5, TRIM24, NUP93, WASF3, TMEM98,
PRRC2A, RTL6, PQBP1, AMPH, HIP1R, NEUROG1, GPR162, MTAP, HSPB7, EXOC4, RCOR2, ELAVL4, EYS, SPECC1L, ATP9A, SALL2, PIGW, TIMELESS, CACNG4, PARN, EXOC7, DBN1, PCDHGA5, SOX11, CACNA2D1,
AKR1B1, C17orf113, NBEA, ANO6, ZSCAN9, HYAL2, HSP90AB1, DHRS11, MGRN1, ANAPC5, NAA40, C11orf71, VSTM2A, SLC16A3, STXBP3, NUMA1, DUT, ZNF74, AHCY, DTL, SLC1A5, DNAJC9, SSTR2, SQLE, MCM5,
TRAK2, ZFYVE27, CRTAC1, SYT6, CRACD, PREB, RABIF, STARD7, GAB2, TMCC1, KCNS2, KEAP1, CDCA7L, DYNLL2, GPR137B, UCP2, FYN, AREL1, IMPG2, TBC1D14, APOL4, PODN, FOCAD, PLOD1, EIF2AK1,
ACKR3, SLC25A29, TMOD2, UBC, SACS, EIF3D, PMPCA, NDRG4, TBC1D16, MXRA5, GOLM1, PAPSS1, HERC2, PGAP3, MAT2A, PJA2, HNRNPD, POLA2, NDST1, GPRIN3, ARSD, PYGB, MAPK8, PCDHGB7, ABCC1,
RPL7, TBC1D1, VPS51, CAPRIN1, PLEKHG4B, NHLH2, DYNC1H1, NAV1, MAD2L1BP, IFT140, RMDN1, PPP2R1A, SFT2D2, RPS4Y1, FBLN1, ZNF727, PTPN18, ANXA6, UBTF, NDRG3, WDHD1, ADGRG1, METAP2, SEH1L, AKR1A1,
DPY19L3, WDR6, MMP15, NSD2, DPYSL4, ADAM19, YPEL1, INKA2, FSCN1, LRRN3, CEP78, NYNRIN, RHBDD1, YEATS2, TMA16, INA, NEK9, CLCN4, TSPOAP1, MVB12B, LTA4H, ZNF33A, NOA1, AFAP1, OSBPL5,
CADM1, SHPRH, HNRNPA1, NCOR2, ZBTB25, MCC, PIGQ, PKN3, OBSL1, DYNC2I2, PCDHB3, ZDHHC22, LEPROT, FABP5, CDK2, DDAH1, RFX5, NEFL, DCLK2, SRRD, TTF2, SPTAN1, SMARCD1, ZNF778, SUFU,
MARCKS, HDAC9, SMPD3, NTF3, ALDH7A1, HDAC2, PTGES2, CRMP1, EPHA4, GRIA2, ANKH, SLC1A7, ZNF286A, RNF144A, SLC35B4, TNIK, KLHL9, PWP1, GDPD1, KNOP1, PGAP1, PFKL, AKAP13, SPON1, TLCD4-RWDD3,
NPPC, TUBA1B, ARFGAP1, FADS2, ADSL, RNF170, FANCG, TTC8, ZNF678, MAP4, WDR4, DDX24, PSME3, PEX26, UBE4B, HEATR6, FAM111B, PLAGL1, CYP51A1, NDN, CTC1, PRR36, NXPH4, CUL7, CSNK2A2,
POLGARF, MYH10, MEX3A, NSUN4, HRH2, HPS4, C6orf62, TRAPPC9, RPH3A, CHD4, MATR3, PSD3, EIF4EBP2, SECISBP2, PDAP1, DCPS, COPS7A, MTSS1, TBR1, STK39, CITED2, SIPA1L2, FEN1, SEC31A, ZBED4,
STRADB, COXFA4L2, RTRAF, MPST, GNAI3, PDLIM5, PRDM2, TOP3B, NKD1, AQR, MCM3, TRPM3, PUS7L, PRKAR2B, PLXNA4, IDH2, SH3PXD2B, TPGS2, EIF4EBP1, TMEM175, DBNL, IGSF3, DPM2, HSD17B4, PSMC5,
PKMYT1, CCSER2, NBPF1, GMPS, CCT3, INSIG1, GRIK3, SCARB2, HMGCS1, RBFOX2, BAX, GJE1, TCHP, RFFL, ST8SIA1, NEIL2, HTATSF1, NR2F2, CHGA, GPR173, MTURN, MEX3B, SLC29A1, DCAKD, ACOT13,
ADAT1, ZFP69B, THEM6, ST8SIA2, TPR, IPO7, YLPM1, GNL3L, TUBG1, TRPC4AP, NRXN1, VPS13C, TRIM36, F8A1, ROBO3, MYMX, SMARCC1, NES, TBCK, TRMT2A, SPAG9, GOSR2, ITGB1, CDK4, RPL13A,
ORMDL3, FAM168A, HLTF, ACY1, ACAD9, SLC16A1, NANOS2, RCC2, VIPAS39, GDI2, BLOC1S5, FANCL, RPL11, FGFR1, NELFE, ALDH16A1, GJD2, EFS, POLDIP2, REPS1, MAPK6, LAS1L, NDC1, TMEM108, TUBB2B,
PRKX, AIDA, ANGEL2, MTCL2, DYNC1I2, FHDC1, ST18, ST13, CTIF, NRIP1, PODXL, UGGT1, XRCC5, PFN2, RBM12B, FOXN3, SCCPDH, ANKRD50, YWHAG, PEX6, ANKRD13B, MBD6, NXN, SNRK, TK1,
PNPLA6, BCL7A, COLGALT2, QARS1, NRCAM, MAB21L2, ARMC6, ZNF280C, RAI14, RPS6KC1, RNASEH2A, BRD7, C17orf75, DDX54, CKAP5, MRPL30, KNSTRN, TADA2A, ZNF665, CAPN1, FLRT3, ALG1, SLITRK1, DMAP1, FOXF2,
ACP2, TARS2, PIK3R3, HS6ST1, SNAPIN, GPR161, MUSK, DIRAS1, HS3ST5, PEDS1, UROS, TEX261, PTPRR, PALM2AKAP2, MTMR4, PRSS12, TRIM58, TAL1, NUP43, ENDOG, MDGA1, TSACC, ABCA2, BLTP2, COCH,
ATP11C, MDN1, RTL8A, ARL4D, ZNF845, ROBO1, ADH5, LHX1, ZC4H2, GSTA4, MBNL2, SF3A3, AGGF1, SPTLC2, NPTX2, LRRC14, CDC73, RNF220, CENPH, BAZ1A, SEMA6C, GINS2, FASN, HECTD3, FBXO10,
DDB1, BUB3, USB1, SUGP2, FIGNL1, OLFM3, TSPAN9, PTDSS1, LIMK2, AMER3, BIVM, RPL23, PRDM8, PCDHB10, RPS23, FKBP1A, ELOVL2, PRXL2A, EPB41, NOL4, FAM20B, APMAP, DZIP3, PODXL2, GANC,
LGR5, GMPR2, ZIC1, LRP5, TTLL12, TAF1C, AHCYL1, TRAFD1, ZNF397, CNOT9, EIF2B3, TUBB3, CAMK1D, PSMA1, RND3, DNASE1L1, SETBP1, IRF2BP1, MAPK10, BCL2L1, NUDT11, SARM1, TRPC5, EFTUD2, ERI1,
YIPF3, ASB13, SLC39A10, ASCC1, ARHGDIA, CACNA1G, SYNE2, HAGH, ZFHX4, PTPN11, CARMIL3, ZDHHC9, ACTN1, MYO10, LDHB, HMGCR, VCP, MPP3, TMEM63B, NUP188, PDK2, MED22, GAA, CFAP97, SYNDIG1,
POMK, ACVR2B, MPP2, TBCC, B3GALT1, GSTZ1, MARCHF1, SDK2, ANO8, TTC3, DLC1, GOLIM4, RBM15B, GPC2, NOL3, CERK, RPS8, EIF3C, HSPA8, DRAXIN, SBK1, RPL5, EIF3F, NAP1L1, ESRRG,
TERF1, SERBP1, DHPS, NUP62, TM7SF2, HSF4, PRPF40B, SLC25A6, ZMYND8, VPS16, LAP3, RAP1GDS1, PANX1, TXNRD1, CTTNBP2NL, LMNB1, SLC39A3, EIF4G3, NTRK3, ERLN, CPXM1, MVD, DNAJC5, SSBP3, ATP2B4,
POLD3, DGKB, HOOK3, SIGMAR1, COPG1, CORO1B, NLK, ZNF311, CARHSP1, FLNB, HMGB1, ZNF532, LRRC45, CDK9, TPM3, IGF1R, CDH2, APBB3, FIG4, RPL15, MRPL57, TMEM94, CLVS2, ZBTB20, HDDC2,
CAPNS1, RHNO1, VPS39, GMPPA, ZNF302, SLC35A5, PGK1, SFTPA2, ZNF747, ARNT2, NUDT5, CAMKK2, ARHGEF25, FAM217B, BARHL1, VASH2, TYSND1, VARS1, DCX, NACAD, CTR9, HOOK2, MAP6, RALGAPA2, TTF1,
NEUROD4, LIMCH1, B3GALT6, NOP9, DENND11, SLC26A2, PNKP, ZNF248, CSRNP2, CGREF1, IPO5, DPYSL5, MAOA, RBBP9, ENAH, SDCCAG8, TSLIG3B, ZFAND5, FDPS, EXTL3, SLCO2A1, STMN2, FUT9, RREB1, BLACAT1,
PDIA4, VDAC1, PPEF1, NDUFAF6, NSUN2, ZC3H4, TOP2B, TSPAN3, DISP2, ZDHHC21, PCDH9, DPY19L1, NPDC1, TINF2, UQCRC1, NINL, GLCE, LAMB1, GALNT14, CCDC88C, PDCD11, ZNF536, EIF3L, NYAP2, USO1,
TTC5, SNRNP35, GNPDA1, CNKSR3, DMAC1, MAGED1, FBXL19, CCAR2, SLX4, GFPT2, CD99L2, MUS81, KCND3, LIMD2, DST, CLN6, COL19A1, PSIP1, FZD9, SRRM2, SLC25A23, TUBA1C, C14orf132, RBM12, SRSF3,
OR4N4C, SLC25A24, PRKDC, G3BP2, POTEF, ZNF646, ZNF462, ZNF627, MTOR, MAGI1, SLC38A1, GRN, MKI67, ZNF692, BICRAL, PABPC4, NIPAL2, DHCR24, NIPSNAP3A, FBXW11, GVQW3, APBB2, PBRM1, CCT6A, PLEKHG2,
ZYG11B, TNFRSF21, ADIPOR2, SLC35D4, PHGDH, SMAD1, FOXE3, AGRN, RRP7A, PBX1, TUG1, TAGLN3, DARS2, CBX1, RPS2, PES1, CROCC, SEPTIN6, DDX11, DESI2, CNTNAP5, SULF2, EFR3B, NFRKB, TARBP1,
CACNA2D2, TBC1D5, RGPD1, XKR5, WDR1, CHMP7, VRK1, TMTC4, ENOX2, CSTF2, NOC4L, NHLRC1, MDK, RSAD1, LANCL2, C17orf58, BABAM1, AMER2, TATDN3, GSR, RHOBTB3, MICAL1, IMPDH2, CYFIP2, SYCP2,
ORAI2, CLSPN, ANTKMT, TMEM86A, VAT1L
